Organism: Mus musculus
Source: Enrichr library RNAseq Automatic GEO Signatures Mouse
Set type: genes differentially expressed between conditions of a GEO RNA-seq study

Up-regulated or higher (250):
1700048O20Rik, Abcc12, Acsf2, Actb, Adamts5, Adnp, Adora2b, Aebp1, Ap4b1, Aplp2, Atp6ap2, B2m, B4galt5, Bahd1, BC002163, Bcl9l, Bricd5, Cacna1g, Cacng5, Calcrl, Camkk1, Camkk2, Capn6, Ccdc136, Ccdc177,
Cdc42bpg, Cds1, Cenpv, CH25-588N10.2, Chd3, Clip1, Clmp, Cmtm4, Cntn3, Cntrob, Cotl1, Cpne3, Cpq, Cxxc5, Cyp2r1, Dcaf11, Dclk2, Dhcr24, Cit, Dipk1c, Draxin, Dusp9, Efhd2, Eif4a-ps4, Elavl4,
Eno1, Eomes, Epb41, Ephb1, Ephb3, Ercc2, Etv1, Exoc8, Fabp5, Fam174b, Fgfr1, Fkbp10, Fnip1, Foxg1, Frmpd1, Fzd9, Fzr1, Gabarap, Gas7, Gask1a, Gbx2, Gcat, Gfus, Glp2r, Gm10146,
Gm10359, Gm10557, Gm12671, Gm14308, Gm5884, Gm6375, Gnat1, Gpc3, Gpsm1, Gpx7, Gria4, Gsap, Gsx1, Hbp1, Hunk, Igdcc4, Igf1r, Igfbpl1, Igsf11, Il17rd, Iqgap3, Itga1, Ivd, Jup, Kcnab3,
Klf15, Klhdc7a, Klhl29, Kremen1, Lamp2, Lap3, Lars2, Lpar1, Lrp4, Lrp8, Lrrc8b, Lynx1, Lzts2, Man1c1, Matn2, Mavs, Mdga1, Med22, Mepce, Mettl27, Mfsd12, Mfsd2a, Mical3, Mob3b, Mpped2,
Mxra8, Myo10, Myo1e, Myof, Narf, Ncln, Nedd4l, Neto1, Nherf1, Nosip, Npr2, Nrk, Ntng1, Ntsr2, Oat, Odf2, Olfml1, Os9, Otx1, Pbx3, Pcdhb17, Pcdhgb4, Pcdhgb8, Pcx, Pdcd4,
Pde3a, Pde5a, Pfkfb4, Pgm5, Pitpnc1, Plcxd3, Plekha5, Plod1, Pnpla2, Polr2h, Pou3f2, Ppard, Ppfibp2, Ppp4r4, Prelid3a, Prex1, Prokr1, Prpsap1, Prrt1, Ptch1, Ptchd4, Pth2r, Ptn, Ptprd, Qars1,
Qdpr, Ralgds, Rangap1, Reps2, Rfx3, Rhbdf1, Rnd2, Rnf34, Rrp7a, Rybp, Sash1, Scarb1, Scrg1, Sap130, Sh3gl2, Shc4, Shisa5, Sik2, Sin3a, Slc12a2, Slc25a29, Slc2a1, Slc2a6, Slc8a2, Smtn,
Sned1, Snrpc, Sox1, Sp4, Sphk2, Srsf3-ps, Stx3, Syk, Syne1, Tead2, Tent5b, Tet3, Thrsp, Thy1, Tmem108, Tmem132e, Tmem144, Tmem164, Tmem51, Tmsb4x, Tmtc4, Tnfaip8, Tnpo1, Tnr, Tns2,
Trak1, Trim62, Triobp, Tspan14, Tuba1c, Tubb4a, Ubald1, Unc13b, Usp25, Vat1, Vav2, Vit, Vps51, Zc3hav1, Zfp334, Zfp395, Zfp503, Zfp521, Zfp593, Zfp747l1, Zfp783, Zfp784, Zic1, Zic3, Zic4

Down-regulated or lower (250):
Hrk, Tcp11l2, Rab26, Pgap1, Schip1, Kpna2-ps, Gabra5, Tcp10c, P4ha2, Ccnjl, Timm10b, Tram1l1, Pcdhb9, Fbn2, Gdap1, Klf7, Gm5859, Tmem181b-ps, Sat1, S100a16, Tnfrsf12a, Chchd2l2, Lrrc7, Klf10, Entrep1,
Stxbp6, Rph3a, Uap1, Nrap, Ss18l2, Crybg2, Chrm1, Igfbp2, Neurl1a, Scn7a, Skap2, Efna3, Zfpm1, Hbegf, Cadm3, Me1, Zpbp, Akt3, Slc3a2, Slc45a3, Hoxa4, Rhbdl1, Dmrta1, Eif4ebp1, Cap2,
Stk32c, Lrrk1, Rftn2, Cracdl, Rbm24, Erg, Nrn1, Tex30, Ndufc2, B3gat2, Cnih4, Ephx4, Mfap3l, Kcnk2, Optc, Asns, Mmp15, Prkg2, Gars1, Syt13, Abi2, Scml4, Lrrn2, Jun, Stk39,
Nipal4, Snrpn, Bcl2l1, Ube2f, Atp2b2, Ggct, Aldh18a1, Epor, Gm15710, Lpin3, Cpne8, Gm3468, Pms1, Ccser2, Brinp3, Aff2, Slc16a14, Lasp1, Egr4, Rpl9-ps6, Mlxipl, Clxn, Pcdhac1, Ugt1a6a, Nckap5,
Sdhc, Abcg2, Aldh1l2, Arhgap28, Dyrk3, Marchf1, Rab7b, Ptprt, Ntrk3, Spata31f1a, Commd3, Fam78b, Tchh, Pea15a, Col11a1, Klhdc8a, Slc41a2, Nwd1, Thbd, Pcdhb11, Aatk, Nr5a2, Adamts19, Itpkb, Rtn4ip1,
Rundc3a, Anxa3, Gbp9, Ppp2r3a, Qpct, Anxa2, Abca8b, Cabp7, Sfrp1, Tm7sf3, Rai2, Sgk3, Gm10600, Aldoc, Lmo4, Rab9b, Wnt9a, Zfp618, Adgrb3, Ppfibp1, Mxra7, Nptx2, Kcna1, Tshz2, Shmt2,
Smad3, Acbd3, Agbl2, Macir, Grik1, Rnf149, Elmo1, Kif21b, Raver2, Rftn1, Degs1, Fuca2, Nmnat3, Atp1a3, Mplkipl1, Sgcd, Scg3, Tanc1, 3110082J24Rik, Esrrb, Akr1c18, Mcam, Pnkd, MARC2, Znrf2,
Gm9755, Hoxa5, Ppp2r2c, Astn1, Setd6, Atat1, Spmip7, Eva1c, Elapor2, Camk1g, Cnp, Nectin4, Pmm1, Pde1b, Gas6, Cobll1, Thyn1, Timp4, Meis1, Alcam, Tor1aip1, Retreg2, Cyrib, Dynlt1b, Smyd2,
Pmaip1, Plxdc2, Stxbp3, Ubtd1, Acsl6, Serpinb5, Pcdhac2, Bmp7, Pcdhgb2, Gypa, Slc22a4, Rpl37a, Slc25a39, Nab1, Timm17a, Ebf3, Sh3pxd2a, Tnfsf18, Slc25a25, Kiss1r, Rex2, Plcl1, Rassf3, Ccdc181, Fam81a,
Atp2b4, Cyp2j6, Faah, Adamts14, Gfap, Rasal2, Dpysl4, Ube2ql1, Snca, Adcy2, Gprin1, Eif1b, Jcad, Mei4, Magi1, Plekhb1, Cobl, Nefl, Ebf2, Cadps, Hdac8, Dlg4, Golga7b, Ppp1r14c, Ankrd29

Gene set: Tet3 Nscs Non-Catalytic Snrpn GSE127815 1
Study: GSE127815
